LY2365109
Homo sapiens, Harmonizome dataset DeepCoverMOA Drug Mechanisms of Action

Link: https://pubchem.ncbi.nlm.nih.gov/compound/11552757
Set type: drug perturbation
Association: gene-small molecule associations by differential expression of gene following small molecule perturbation
Measurement: protein expression by mass spectrometry

High expression (100):
- SH2B3 (SH2B adaptor protein 3)
- E2F2 (E2F transcription factor 2)
- FBXO46 (F-box protein 46)
- RPL26 (ribosomal protein L26)
- H3C1 (H3 clustered histone 1)
- PPT1 (palmitoyl-protein thioesterase 1)
- ALDH3B1 (aldehyde dehydrogenase 3 family member B1)
- CCDC28A (coiled-coil domain containing 28A)
- ASPM (assembly factor for spindle microtubules)
- PRXL2C (peroxiredoxin like 2C)
- CACNB3 (calcium voltage-gated channel auxiliary subunit beta 3)
- KIAA1586 (KIAA1586)
- ZBTB25 (zinc finger and BTB domain containing 25)
- NOVA1 (NOVA alternative splicing regulator 1)
- ALKBH7 (alkB homolog 7, RNA demethylase)
- TMEM222 (transmembrane protein 222)
- CENPQ (centromere protein Q)
- ANTKMT (adenine nucleotide translocase lysine methyltransferase)
- ENO1 (enolase 1)
- DYNC2I2 (dynein 2 intermediate chain 2)
- ZUP1 (zinc finger containing ubiquitin peptidase 1)
- ZNF593 (zinc finger protein 593)
- KNSTRN (kinetochore localized astrin (SPAG5) binding protein)
- MAZ (MYC associated zinc finger protein)
- RGN (regucalcin)
- YAF2 (YY1 associated factor 2)
- MT2A (metallothionein 2A)
- SYDE1 (synapse defective Rho GTPase activating protein 1)
- ACTBL2 (actin beta like 2)
- IVNS1ABP (influenza virus NS1A binding protein)
- ODC1 (ornithine decarboxylase 1)
- NFIX (nuclear factor I X)
- HOMEZ (homeobox and leucine zipper encoding)
- HNRNPA1 (heterogeneous nuclear ribonucleoprotein A1)
- TRIB1 (tribbles pseudokinase 1)
- MARCHF7 (membrane associated ring-CH-type finger 7)
- RNF141 (ring finger protein 141)
- CCDC170 (coiled-coil domain containing 170)
- MGME1 (mitochondrial genome maintenance exonuclease 1)
- TYMS (thymidylate synthetase)
- RWDD1 (RWD domain containing 1)
- ZNF92 (zinc finger protein 92)
- G2E3 (G2/M-phase specific E3 ubiquitin protein ligase)
- ZNF518A (zinc finger protein 518A)
- PITX2 (paired like homeodomain 2)
- FAM135A (family with sequence similarity 135 member A)
- UHRF1 (ubiquitin like with PHD and ring finger domains 1)
- ZNF2 (zinc finger protein 2)
- CCNB2 (cyclin B2)
- STIL (STIL centriolar assembly protein)
- RPGR (retinitis pigmentosa GTPase regulator)
- CDC25C (cell division cycle 25C)
- CDK6 (cyclin dependent kinase 6)
- ARHGAP11A (Rho GTPase activating protein 11A)
- DYNLT2B (dynein light chain Tctex-type 2B)
- PDSS1 (decaprenyl diphosphate synthase subunit 1)
- CDKN3 (cyclin dependent kinase inhibitor 3)
- CIP2A (cellular inhibitor of PP2A)
- OIP5 (Opa interacting protein 5)
- CCDC88A (coiled-coil and HOOK domain protein 88A)
- PHF20 (PHD finger protein 20)
- DLGAP5 (DLG associated protein 5)
- ANKRD20A4P (ankyrin repeat domain 20 family member A4, pseudogene)
- ZBED1 (zinc finger BED-type containing 1)
- TMEM200A (transmembrane protein 200A)
- RPS8 (ribosomal protein S8)
- TTK (TTK protein kinase)
- GEN1 (GEN1 structure-specific endonuclease)
- HMMR (hyaluronan mediated motility receptor)
- RUNX2 (RUNX family transcription factor 2)
- EEF2KMT (eukaryotic elongation factor 2 lysine methyltransferase)
- SPC25 (SPC25 component of NDC80 kinetochore complex)
- SHROOM1 (shroom family member 1)
- THAP1 (THAP domain containing 1)
- ZNF362 (zinc finger protein 362)
- RRM2 (ribonucleotide reductase regulatory subunit M2)
- NDC80 (NDC80 kinetochore complex component)
- WNT10B (Wnt family member 10B)
- CDC34 (cell division cycle 34, ubiquitin conjugating enzyme)
- HOXA10 (homeobox A10)
- UCK1 (uridine-cytidine kinase 1)
- UCK2 (uridine-cytidine kinase 2)
- POC1B (POC1 centriolar protein B)
- PRELID3B (PRELI domain containing 3B)
- MAD2L1 (mitotic arrest deficient 2 like 1)
- C2orf72 (chromosome 2 open reading frame 72)
- SCARA3 (scavenger receptor class A member 3)
- CDC25B (cell division cycle 25B)
- ANKRD40 (ankyrin repeat domain 40)
- CBX2 (chromobox 2)
- PAIP2 (poly(A) binding protein interacting protein 2)
- RCCD1 (RCC1 domain containing 1)
- ASTE1 (asteroid structure-specific endonuclease 1)
- HACD2 (3-hydroxyacyl-CoA dehydratase 2)
- PLK4 (polo like kinase 4)
- COA5 (cytochrome c oxidase assembly factor 5)
- HAUS1 (HAUS augmin like complex subunit 1)
- BUB1 (BUB1 mitotic checkpoint serine/threonine kinase)
- DNPEP (aspartyl aminopeptidase)
- FAAP24 (FA core complex associated protein 24)

Low expression (99):
RCAN1, TSPAN3, SBSN, LMOD1, APLP1, GGT7, ZNF106, JUN, ANGPTL4, PLCB4, KMT2B, MYH16, RUNDC1, TTC9, BLOC1S5, MYO15A, APOE, LAPTM4A, PIP, SYNE4, CDKN1A, SERPINE1, CD63, HMGCR, PRX,
FN1, F13A1, NCOA4, LMBRD1, VPS37C, HMOX1, SAYSD1, ZBTB45, PRMT2, INHBA, NPHP3, HRH1, GVINP1, CELSR2, TACSTD2, MCM9, FHIT, HSPG2, C18orf32, TMOD2, CORO2B, RNF19B, MYBPC1, DNAH14, GALNT5,
TM7SF2, PLK2, PTPRD, SIDT2, FBXW7, CD58, LAMA3, ZBTB4, JAK2, DSTYK, KDELR1, DOCK4, DMWD, LRIG2, FGFBP1, GLMP, LTO1, ABHD2, HBA1, TMOD1, LPIN1, LTAP1, ZNF408, POFUT4, F5,
GJC1, DUSP4, SNX25, CNNM1, CTDNEP1, CLIC3, YJU2B, TMEM59, FTH1, ZNF490, UBL3, IGFBP3, C6orf47, CCN2, KLF3, ABCC5, BOLA1, SLC25A44, NRXN3, ADCK1, L1CAM, TSSC4, B3GNT3, ENY2
